Set: Dichlorvos-17 mg/kg in Water-Rat-Heart-3d
Species: Rattus norvegicus
Database: Enrichr library DrugMatrix
Set type: genes differentially expressed in rat or human cells and tissues after a compound
Resource: https://ntp.niehs.nih.gov/drugmatrix/

Up-regulated or higher (293):
Sgta, Pcmtd2, Ndufa10l1, Mxd4, Fth1, Cdh13, Zbtb7a, Idh3g, Mdh2, Faap24, Atp5mc3, Cpne3, Ckap5, Isg20l1, Baat, Rabl6, Ptgr1, Tsc22d4, Foxa3, Hmga2, Abhd8, Abi1, Fbxw5, Obscn, Enc1,
Acat1, Timm17a, Tob2, Kat2b, Dusp3, Phb2, Dmac1, Pnpla2, Tomm22, Mrps18b, Actn2, Cox10, Sdhd, Kti12, Tmem65, Mfn2, Dmac2, Chst10, Gpcpd1, RGD1565889, Atp5mc2, Sesn1, Rack1, Prkar2a, Mrps5,
Ndufb8, Ctnnal1, Gpr21, Fh, Qki, Irf9, Pfdn2, Gadd45a, Tmem82, Mgat3, Gsta2, Mrpl18, Slc25a3, Wbp1l, Bola3, Serpini2, Cdc42ep4, Fkbp5, Tgm2, Mgp, Trnt1, Aldh6a1, Tcf4, Bri3, Ldha,
Ttn, Dapk1, Cdk19, Ppfibp1, Capn15, Tprg1l, Klf9, Ndufaf8, Suclg1, Tacr1, Urod, Ndel1, Txlnb, Pabir1, Rac1, Rps8, Cyp4b1, Hipk2, Ldhb, Ube2g1, Akr1a1, Cpd, Mcee, Mrpl45, Ldb3,
Med25, Mpdu1, Cdv3l1, Use1, Cavin1, Dsp, Rgs5, Fitm1, Mtmr9, Msl2, Mrps7, Ttc13, Ube2j2, Psmb7, Stat3, Shmt2, Immt, Rai14, Tcp11l2, Nnt, Mrpl43, Cpt1b, Slc25a30, Hadh, Timp4,
Glod5, Khdc4, Kcnt1, Atp5pb, Banf1, Nexn, Mcrip2, Msl3, Gsap, Ehd4, Timm10, Tmed2, Nol3, Coa5, Acadm, Slc25a4, Sptbn1, Cd63, Sgcb, Rbpms, Psmd11, Dab2ip, Kdelr1, Sumo3, Ppa1,
Tmem50b, Cdadc1, Tie1, Myo9b, Esam, Dst, Plaat3, Cebpd, Kmt2b, Ndufs7, Ephx2, Ube2g2, Casq2, Pdk4, Acta1, Kcna2, Ivns1abp, Rxrg, Ndufa3, Csde1, Stt3b, Bmpr2, Dusp2, Acadvl, Ppp1r3c,
Macrod1, Ccl5, Plpp3, Ppif, Mtus1, Cfl1, Ndufa5, Araf, Mtdh, Arrdc2, Osbpl9, Desi2, Crat, Pdcd6, Resf1, Asic3, Ltap1, Arl2bp, Ppp3ca, Sertad2, Pcca, Popdc2, Vdac2, Ccnt2, Psme4,
Prdx1, Inhbe, Acsl1, Guk1, Adprhl1, Eif5b-ps1, Acad8, Lamtor1, Ybx1, Cisd2, Psme1, C1h19orf81, Efr3a, Abcc1, Pgap6, Exosc4, Rps10, Slc25a20, Mat2b, Ghdc, Pecr, Kcnk3, Nsf, Ddx6, Cox5a,
Galnt2, Nptxr, LOC100910558, Arid2, Aoc3, Fahd2a, Ints13, Med1, Uqcrc2, Ankrd46, Cdkn1a, Hspb6, Ak3, Perp, Gfm1, Gda, Hip1, Eci3, Acaa2, Camk2g, Psma6, Lrpprc, Tle5, Mef2a, Btbd10,
Klc2, Gpc1, Prdx2, Vps51, Lyve1, Irf2bpl, Adora3, Apln, Slc6a8, Sert1, Bckdhb, Jtb, Tmem252, RGD1561181, Sult1a1, Eif4g2, Hrg, Tln2, Mrpl17, Ctsl, Cidea, Dyrk2, Rapgef5, C1qbp, Retreg1,
Scn4a, Golga7, Lmcd1, Jam2, Egln1, Cyp26b1, Mdh1, Psmd2, Tfam, Churc1, Tns1, Capg, Clns1a, Pccb, Fhl1, Ucp2, Kmt5a, Ube2r2

Down-regulated or lower (307):
Acads, Ackr3, Acta2, Adam15, Adamts1, Aifm1, Akt1, Alas1, Alas2, Alb, Anapc11, Ankrd10, Apoc1, Apoe, Apoo, Arf4, Arl6ip5, Arl8b, Armcx3, Arpc1a, Atg101, Atp1b1, Atp5f1a, Atp5f1c, Atp5f1d,
Atp5po, Atp6v1f, Babam2, Bckdk, Bhlhe41, Bsg, Btf3, Btg2, Bzw2, Ca14, Calm3, Canx, Casq1, Cavin2, Cbr4, Ccni, Cd74, Cdc42, Cdc5l, Chmp5, Chordc1, Chrna1, Cisd1, Ckm, Clic2,
Clk4, Col6a3, Cox18, Cox6a2, Cox7a2l, Cox7b, Cox8b, Cpt2, Cryab, Cstb, Ctbp1, Cul3, Cxxc5, Cycs, Dcn, Depp1, Dhrs1, Dhrs11, Dhrs7c, Dlc1, Dlg1, Dus1l, Dynll1, Echdc2, Eif4e,
Eif5, Eln, Emc10, Esd, Etfb, Ezr, Fabp4, Fads3, Fam89b, Fblim1, Fbln5, Fbxo11, Fermt2, Fos, G0s2, Gc, Gdi2, Gja1, Gnb1, Gnpat, Gstm5, Gstp1, Hcfc1r1, Hhatl, Hibadh,
Hk1, Hmgn1, Hmgn3, Hnrnpf, Hopx, Hp, Hprt1, Hsf1, Hspa5, Hspa8, Hspb7, Hspe1, Ibsp, Ier2, Igfbp5, Inha, Inpp5a, Ipo7, Itga7, Jup, Kansl3, Kgd4, Klf4, Klhl41, Lamp1,
Lamtor2, Lamtor4, Ldhal1, Lgals1, Lmod2, LOC100910973, LOC685548, LOC690109, Lrp1, Lsm14a, Luc7l2, Lum, Lzts2, Maf1, Manf, Marcks, Micos10, Mif, Mlip, Mpc1, Mrfap1, Mrpl16, Mrpl41, Mrpl42, Mrps33,
Mrps9, Msh2, Msrb1, Mtmr6, Myadm, Mybpc3, Myh11, Myl3, Ndufb10, Ndufb5, Ndufs6, Ndufv2, Nfe2l2, Nlgn2, Nop10, Nptn, Nrep, Nudt4, Pcbp1, Pde4dip, Pdia3, Pdlim3, Pdlim4, Pdrg1, Pfdn1,
Pgk1, Phldb1, Pitpnb, Pkdcc, Pkig, Plcg1, Plec, Plekhb2, Plk2, Pln, Pls3, Pmp22, Pmpca, Pmvk, Pnrc1, Pofut2, Poglut3, Pole4, Polr2f, Postn, Ppp1ca, Ppp1r9b, Ppp2cb, Prkch, Prpf6,
Prph, Psma4, Psmb3, Psmc2, Tep1, Ptpn11, Rab11a, Rab29, Ran, Rangrf, Rarres2, Rbbp7, Rbis, Rbm17, Rbm39, Rere, Retsat, Rhoc, Rnase4, Rnasek, Rnf10, Rnpep, Rpl10, Rpl10a, Rpl12,
Rpl21, Rpl23, Rpl29, Rpl32, Rpl39, Rps11, Rps15, Rps19, Rps6, Rpsa, RT1-Da, Rtl8a, S100a16, Scoc, Scp2, Sdcbp, Sdhb, Sec31a, Selenof, Selenop, Selenow, Slc2a4, Slc35f5, Slc38a2, Sln,
Smad5, Smim7, Smpd1, Snw1, Sod1, Sod2, Son, Sorbs1, Sorbs2, Sox4, Sparc, Sparcl1, Spink8, Srsf5, St3gal5, Stmn1, Swi5, Sypl1, Tagln, Tardbp, Tbca, Tceal8, Tcp1, Tjp1, Tmcc2,
Tmem126a, Tmem256, Tmem38a, Tmod3, Tmpo, Tnni3, Tpm1, Triobp, Tspan3, Tuba1b, Tubb4b, Tubb5, Txn1, Txnip, Ube2b, Ube2z, Ubqln1, Unc5a, Uso1, Usp5, Vdac3, Vegfa, Vegfb, Vim, Wsb2,
Yaf2, Ybx3, Ywhah, Zeb1, Zfand6, Zfp36l1, Zfp638
